BRD-K35421408
Homo sapiens, Harmonizome dataset LINCS L1000 CMAP Chemical Perturbation Consensus Signatures

Set type: small molecule perturbation
Association: gene-small molecule associations by differential expression of gene following small molecule perturbation
Measurement: gene expression by L1000 assay

Increased expression (46):
PDE1A, ICAM3, ZFHX2, TERT, NFATC4, SEC31B, DDX11, NFKBIB, RIMBP2, CELF3, INPP5J, SEMA3A, GP1BB, SPOP, C8orf33, UBXN1, PSD, MTMR11, CDC42EP2, APBB1, PCBD1, TLE6, CCL18, PLAU, CSRNP3,
DFFB, APPBP2, CHN2, HS3ST2, TPBG, NKX2-1, ELAVL3, RUVBL1, NF1, SNORA21, ZNF646, FGF1, YIF1B, MRPL58, SOCS7, GIT1, NRXN3, GRIN2C, PTK2B, COL3A1, SEMA6C

Decreased expression (32):
RPS6 CHERP NKX3-1 SYNGR3 UBA52 NR2F6 GCHFR COPS7A MPHOSPH10 COBLL1 PDS5A ZNF384 PSCA CDK2AP1 MMP7 PSMD1 BIRC2 GTPBP3 TRIM31 CYP3A43 MAEA STK39 PPM1H PDZK1IP1 YTHDC2
BCL6 FAM32A ARHGAP45 BDH1 BUB1B CLEC2D CLCN3
